Organism: Homo sapiens
Source: Harmonizome dataset LINCS L1000 CMAP Signatures of Differentially Expressed Genes for Small Molecules
Set type: small molecule perturbation
Association: gene-small molecule associations by differential expression of gene following small molecule perturbation
Measurement: gene expression by L1000 assay

Increased expression (54):
- 1060P11.3
- ALOX5AP (arachidonate 5-lipoxygenase activating protein)
- ASNS (asparagine synthetase (glutamine-hydrolyzing))
- C1orf56 (chromosome 1 open reading frame 56)
- CA2 (carbonic anhydrase 2)
- CCDC86 (coiled-coil domain containing 86)
- CCND2 (cyclin D2)
- CD36 (CD36 molecule (CD36 blood group))
- CHI3L1 (chitinase 3 like 1)
- CXCR4 (C-X-C motif chemokine receptor 4)
- DDIT3 (DNA damage inducible transcript 3)
- DUSP6 (dual specificity phosphatase 6)
- EVI2A (ecotropic viral integration site 2A)
- GABBR2 (gamma-aminobutyric acid type B receptor subunit 2)
- GALNT6 (polypeptide N-acetylgalactosaminyltransferase 6)
- H2AC6 (H2A clustered histone 6)
- H2BC12 (H2B clustered histone 12)
- H2BC12L (H2B clustered histone 12 like)
- H2BC5 (H2B clustered histone 5)
- H2BC8 (H2B clustered histone 8)
- HLA-DPA1 (major histocompatibility complex, class II, DP alpha 1)
- IFNAR1 (interferon alpha and beta receptor subunit 1)
- IRF8 (interferon regulatory factor 8)
- ITGA6 (integrin subunit alpha 6)
- KCNJ2 (potassium inwardly rectifying channel subfamily J member 2)
- LAPTM5 (lysosomal protein transmembrane 5)
- LST1 (leukocyte specific transcript 1)
- MAPKAPK5 (MAPK activated protein kinase 5)
- MDK (midkine)
- MECOM (MDS1 and EVI1 complex locus)
- MX1 (MX dynamin like GTPase 1)
- NT5E (5'-nucleotidase ecto)
- OSBPL3 (oxysterol binding protein like 3)
- PHLDA1 (pleckstrin homology like domain family A member 1)
- PLA2G2A (phospholipase A2 group IIA)
- PRKAR2B (protein kinase cAMP-dependent type II regulatory subunit beta)
- PRKCQ (protein kinase C theta)
- PTGS1 (prostaglandin-endoperoxide synthase 1)
- RGCC (regulator of cell cycle)
- SLC7A5 (solute carrier family 7 member 5)
- SOX9 (SRY-box transcription factor 9)
- SPRY1 (sprouty RTK signaling antagonist 1)
- SPRY4 (sprouty RTK signaling antagonist 4)
- SQSTM1 (sequestosome 1)
- STX1A (syntaxin 1A)
- STX3 (syntaxin 3)
- TMEM158 (transmembrane protein 158)
- TNFRSF21 (TNF receptor superfamily member 21)
- TRIB3 (tribbles pseudokinase 3)
- VEGFA (vascular endothelial growth factor A)
- XIST (X inactive specific transcript)
- XPOT (exportin for tRNA)
- ZNF652 (zinc finger protein 652)
- ZNF91 (zinc finger protein 91)

Decreased expression (79):
- ADD3 (adducin 3)
- AK4 (adenylate kinase 4)
- AKAP12 (A-kinase anchoring protein 12)
- ALCAM (activated leukocyte cell adhesion molecule)
- ALDOA (aldolase, fructose-bisphosphate A)
- APOD (apolipoprotein D)
- ATP1B1 (ATPase Na+/K+ transporting subunit beta 1)
- BNIP3L (BCL2 interacting protein 3 like)
- C14orf132 (chromosome 14 open reading frame 132)
- CBR3 (carbonyl reductase 3)
- CCL19 (C-C motif chemokine ligand 19)
- CCL2 (C-C motif chemokine ligand 2)
- CCNE2 (cyclin E2)
- CCNF (cyclin F)
- CD59 (CD59 molecule (CD59 blood group))
- CD99 (CD99 molecule (Xg blood group))
- CDH2 (cadherin 2)
- CXCL12 (C-X-C motif chemokine ligand 12)
- CYB5A (cytochrome b5 type A)
- CYP1B1 (cytochrome P450 family 1 subfamily B member 1)
- DACT1 (dishevelled binding antagonist of beta catenin 1)
- DBI (diazepam binding inhibitor, acyl-CoA binding protein)
- DEFB1 (defensin beta 1)
- DHFR (dihydrofolate reductase)
- DTL (denticleless E3 ubiquitin protein ligase adapter)
- DUSP2 (dual specificity phosphatase 2)
- EGR2 (early growth response 2)
- EGR3 (early growth response 3)
- EHD3 (EH domain containing 3)
- EMP2 (epithelial membrane protein 2)
- FDFT1 (farnesyl-diphosphate farnesyltransferase 1)
- GINS2 (GINS complex subunit 2)
- GLS (glutaminase)
- GPI (glucose-6-phosphate isomerase)
- GPNMB (glycoprotein nmb)
- GSTM3 (glutathione S-transferase mu 3)
- HMGCR (3-hydroxy-3-methylglutaryl-CoA reductase)
- HPRT1 (hypoxanthine phosphoribosyltransferase 1)
- HSPA2 (heat shock protein family A (Hsp70) member 2)
- INSIG1 (insulin induced gene 1)
- LIG1 (DNA ligase 1)
- LMCD1 (LIM and cysteine rich domains 1)
- MAP1B (microtubule associated protein 1B)
- MATN2 (matrilin 2)
- MCM2 (minichromosome maintenance complex component 2)
- MCM5 (minichromosome maintenance complex component 5)
- MGP (matrix Gla protein)
- MLLT11 (MLLT11 transcription factor 7 cofactor)
- MSH6 (mutS homolog 6)
- MSMO1 (methylsterol monooxygenase 1)
- MYH10 (myosin heavy chain 10)
- MYLK (myosin light chain kinase)
- NFKBIA (NFKB inhibitor alpha)
- NREP (neuronal regeneration related protein)
- P4HA2 (prolyl 4-hydroxylase subunit alpha 2)
- PDZK1 (PDZ domain containing 1)
- PGM1 (phosphoglucomutase 1)
- RNASE4 (ribonuclease A family member 4)
- SDC2 (syndecan 2)
- SFN (stratifin)
- SLC1A1 (solute carrier family 1 member 1)
- SLC27A2 (solute carrier family 27 member 2)
- SLC37A4 (solute carrier family 37 member 4)
- SMARCA2 (SWI/SNF related BAF chromatin remodeling complex subunit ATPase 2)
- SNRPE (small nuclear ribonucleoprotein polypeptide E)
- SOX4 (SRY-box transcription factor 4)
- SPAG4 (sperm associated antigen 4)
- SQLE (squalene epoxidase)
- TFAP2B (transcription factor AP-2 beta)
- TFPI (tissue factor pathway inhibitor)
- TMEM45A (transmembrane protein 45A)
- TNC (tenascin C)
- TNFRSF11B (TNF receptor superfamily member 11b)
- TP53 (tumor protein p53)
- TUBB (tubulin beta class I)
- TUSC3 (tumor suppressor candidate 3)
- TYMS (thymidylate synthetase)
- WEE1 (WEE1 G2 checkpoint kinase)
- WFS1 (wolframin ER transmembrane glycoprotein)

Gene set: BRD-K90382497_GW 843682X_HA1E_24.0_h_10.0_um
